Organism: Homo sapiens
Source: ChEA3 benchmark signatures
Content: genes that go up after a single transcription factor is knocked out, knocked down or overexpressed (GEO study)

Genes (331):
PMEPA1 MYH9 CANX VDAC1 CSDE1 MTRNR2L1 DAG1 SSR4 KRT8 PKM DICER1 TAGLN2 GANAB PLPP2 SCGB1D1 RMRP MARCKSL1 TMSB4X CD164 JUP PTPRK NFE2L1 SULF2 CD81 RPL36
PAPSS2 AGO2 HLA-C CLTC TMEM132A ITGAV RACK1 INPP4B SLC25A21 SNX5 RPL5 PERP UBE2V1 EIF4G1 NECTIN2 XBP1P1 MYL12B EEF1D RPL31 RNF11 RPL6 PRDX1 GPD2 RPL8 NPM1
LPCAT1 HSBP1 AEN SF3B2 SLC3A2 P4HA2 RPL11 PDIA6 EIF4A1 CLSTN1 RPS29 TMEM64 NPTN FAU CGN TUBB2A APP REEP5 HSPB8 STT3B DDOST ERMP1 ITGB5 ANXA2 SH3BP5
SCCPDH PTTG1IP CTSA GSN PSME2 BTN3A3 TNPO1 NEU1 LRPAP1 G6PD UBA52 CTSB MT-CO3 PTP4A1 RPL4 PSMD12 RPS17 PRSS8 TFF1 NOMO3 FAM3C RPL13A CD59 RRBP1 TMEM87A
IGF1R CHPF PPDPF CD24 HNRNPU GLUL BSG CALU SRP14 SPTSSB HSPA1B MAL2 RPL37 RAD23B LAPTM4A MGP ATP2B1 OAS3 PXDN HM13 LGALS3BP APLP2 ACTB NOMO1 BASP1
STC1 CFL1 PPP3CA RPL37A MESD TMED9 L1CAM EIF3E PABPC1 ARPP19 SHISA5 ATP6V1G1 S100A10 RPS25 ATP6AP1 RPS19 IRF9 NCOA3 JAK1 EIF5A RPL12 FAM217B PSME1 EIF1 CDC42SE1
HSP90B1 BCAS2 SQSTM1 BUD23 RPS20 RPS24 EIF3C RPL18A MTRNR2L8 RPL32 GNAS GLG1 SEPTIN9 TENT5A SERF2 PDIA4 EEF2 STMN1 VCP DNAJA1 ATP1B1 CTSL PPP2R1A SPINT2 SYPL1
DNAJB1 KRT18 TENT5C RPL35 SERBP1 FAM234B CRABP2 CD63 HNRNPK ERP29 LAMP2 EPCAM DCP2 TOP1 RPS27 PLOD2 RPN2 ARF1 RPL35A GRN FREM2 ISG15 PPIB STOM PTBP1
KPNA2 SYNGR2 FAM234A BCAP31 DYNLL2 KYNU ARF3 SPTSSA FTH1 H3-3B APMAP KRT19 NRP1 CTSD SEMA3C PFN1 SUMO3 CALM2 TMED2 P4HB PDCD4 HSPA9 IER5 ECE1 PIK3R2
RCC2 IFIT1 RPL38 GRB2 LAPTM4B HSPA5 EEF1G PPIA LAMP1 RPL26 GALNT2 YWHAZ SFPQ PIK3R3 RPLP2 FKBP1A MYO1B PDIA3 SSR2 STAT1 CCDC47 QSOX1 TACSTD2 HYOU1 JPT1
TUBB4B ITGA3 RPL18 CDKN1A M6PR TMED10 TMSB10 SMARCD2 LMAN2 RPL36AL CYB561 NRBP1 AGR2 PSMB1 CCND1 SND1 TMEM245 ARHGDIA HNRNPA1 TMED3 B2M NRCAM ARL6IP1 HSPD1 MTRNR2L12
HSPB1 ITGB1 FTL SERPINA3 HSP90AB1 SERPINH1 SCARB2 OS9 POLR2A RPS26 HLA-A ARPC1B PARD6B RSL24D1 S100A11 PPM1D TMBIM6 ATP6V0E1 SPINT1 RPS7 TP53INP1 NUCLEOLIN CD276 TIMP2 UBC
PSMD6 MT-ND3 SKP1 CALR IFI6 ADAR RPL7A MAN1B1 EEF1A2 FLNA FZR1 PRPF6 LY6E COL4A5 HSP90AA1 KDM5B SERPINA5 DYNC1H1 EIF4B SLC6A14 RPL30 RPS10 EDF1 FLNB ATP5F1E
CYP1B1 LSR PSMB4 SLC7A5 GNS TFPI

Experiment: PAX5 SIRNA MCF7 HUMAN GSE79586 RNASEQ UP
